Silenced gene: ZNF723
Species: Homo sapiens
Database: CM4AI KOLF21J CRISPRi Gene Perturbation Atlas, Harmonizome

Up-regulated genes (172):
EIF3K, ETV3L, FRAS1, GPR37L1, PDE9A, LIPJ, TBPL2, ALDOB, PON1, ANKRD30B, ACYP2, PPP1R3C, PKP1, DEFB109B, MUC5B, ITIH2, ADA2, UBL7, CLCA4, CFAP184, PNLIPRP3, ZFAND5, ATP10D, ZIC4, GPR55,
C9orf152, EDDM3B, C1QTNF9, CAPSL, SST, BAG4, ADRB1, RIIAD1, SPEM1, TEX48, TPPP3, TNFRSF12A, FYB1, ESR1, IL6, ZC2HC1B, SPATA9, MED29, PEX11A, OR2T8, FAM167A, MYH15, SOFU1, NIPA1, SLX1B,
TIGIT, PHF21B, RASGRF1, ABCA4, OR7D2, ELF5, ASB17, ERVFRD-1, RBMXL3, CMKLR1, CYP4B1, RGS17, ADIG, IL1B, MYADML2, SLC2A14, CERKL, H2BK1, MS4A4A, DPYSL4, PROX2, APOL2, DDX4, LRRC31, LRRC10,
RBM22, MAL, IBA57, SNX4, TFAP2A, CHI3L1, RAD54B, URGCP, SMIM43, VWC2, SELP, C1orf167, OR2AG1, DGKA, BRCA1, NHLRC4, TSG101, KCNMB3, DMRTC1B, IFNE, HHATL, EPM2A, BNIP2, TLR8, ATP2B3,
SERPINA10, MS4A15, TP53AIP1, OR10A2, HIF1AN, NCOA3, CES5A, BSX, IL17REL, GSN, SQOR, PTH, TGM6, KLHDC3, GNLY, C1orf162, PLCXD3, CCL25, ASCL3, PDZD9, TMEM235, EMX2, OR51I2, IRAG2, GRIN1,
OOSP1, CCDC138, SFTPB, KLF2, IL36R, TANGO2, LCLAT1, HES3, PASD1, SGCG, CYP2E1, SIRPB2, CDIPT, AQP7, CALML6, LRRC14B, GPR33, ZNF703, GCM2, KCNA5, NDP, MAX, WDR45, TREML1, SLC24A4,
OR6M1, XAF1, FOXO3B, OR52H1, ARHGAP20, SPINK14, LURAP1L, DCDC2B, SLC5A7, FAM131C, TCN1, SPACA4, RAB2B, EEIG1, MMP20, METTL21C, ITGAX, LRRC24, RPL26, MEIOSIN, ARL13A, GATA2
